Organism: Homo sapiens
Source: BioGRID ORCS
Library: Human Improved Genome-wide Knockout CRISPR Library (CRISPRn, knockout, Cas9)
Format: Pool, negative selection
Genes scored: 17995
Analysis: MaGeCK
Hit criterion: Score.3 (FDR) < 0.05
Study: Chai AWY (2020), PMID 32990596

Hits (1188):
PPP1R8, CENPM, PSMB5, CRCP, SNRPD1, NCBP2, CCT3, POLR2A, SF3B6, PSMB3, RAD51, RAN, MAD2L1, TPI1, PGD, RRM1, ATP6V0C, PHB2, SF3B3, SNRPD3, CDC27, AURKB, HSPA9, RPL13, PRPF19,
SNU13, RPS11, PSMD11, PSMG4, SRP54, RPL28, RPS8, BIRC5, LSM4, TUBB, SNRPF, EIF1AX, UBE2I, RUVBL2, ARL2, RPA3, UBA52, GPN2, PCNA, KIF23, DUT, ARIH1, BRF1, PSMA6, SOD1,
POLR3B, RPS19, NUTF2, TONSL, COPB2, SMU1, SAE1, CDK1, VPS28, PPWD1, GPX4, RACK1, KAT8, EEF2, SPC24, MAK16, GGPS1, PRPF31, SARS1, ESPL1, CTDP1, EIF3B, POLR2B, FAU, VCP,
GPI, EIF4A3, NSF, NARS1, POLD1, GUK1, EFTUD2, PLK1, PUF60, RCC1, DNM2, IMP3, WDR43, RPL11, POLR1B, MARS1, XAB2, KIF11, EIF3A, DTL, OIP5, WDR74, SRSF2, COPZ1, DDX56,
RPL23, DHDDS, PRPF38A, UBL5, GSPT1, SEC13, SF3B5, ERH, ATP6V1B2, TSLIG1, AARS1, SBDS, TRMT112, INTS9, NAT10, POLR2G, WDR18, NUBP1, PPAN, PSMA2, RPP25L, MDN1, RPS20, NOP16, CNOT3,
DKC1, ABCE1, POLR1F, TPT1, INTS6, GINS4, U2AF1, VARS1, SRP19, PPP4C, POP5, CPSF3, POP1, CKAP5, CDIPT, POLR2D, TCP1, CENPA, TRIM37, COPA, PHB1, PHF5A, CTCF, ATP6V1A, RPL36,
POLR3A, CSE1L, CDC23, PCID2, DBR1, HEATR1, PES1, DDX47, CCT8, WDR73, IARS1, INTS11, LAS1L, NUDT21, TRAPPC3, DDX10, RAD51C, WDR75, SUPV3L1, UPF1, XRCC6, ARPC4, SPOUT1, COPS5, MRPL21,
UTP6, ORC6, RPS18, UBE2M, TOP3A, TTC27, GINS2, SMC5, EIF2B4, DMAP1, DHPS, RPL13A, RBMX, ALG2, KIF18A, GTF3C5, MED6, CENPW, QARS1, TXNL4A, TRNT1, DIMT1, TUBG1, PMF1, RPL10A,
RRS1, SNRNP25, DYNLRB1, NCAPG, RPL3, SF1, SUPT5H, UBE2C, BOP1, SRSF3, PDCD11, NIP7, RTF2, POLR2F, NRF1, NAA50, RPL18, CDC16, PNO1, OSGEP, SARS2, THOC2, TOP2A, RPP21, MFAP1,
ACTR10, NOP56, NIFK, RPLP2, CAPZB, RBBP4, SKIC8, RPL8, ELOB, GPN1, SDHC, RPA2, TBCB, DHX15, LTO1, ATP6V0D1, DDX54, VMA22, BUD23, BUB3, PRMT1, DDB1, CSNK1A1, RPS23, PSMC6,
DHX9, TOE1, RPS16, MYC, POLR3H, TRAPPC8, WDR77, LSM7, RRN3, MARS2, NOP58, LONP1, PRIM1, RBX1, NEDD1, UFC1, ABT1, NAA15, POLR2C, NUBP2, KATNB1, SNRPD2, RPL37A, PCBP1, CIAO2B,
POLR2H, HYPK, POP4, TUBGCP4, CHCHD4, PPP1R7, MAX, RPP38, TBCD, CDK7, GTPBP4, NOL9, PRPF4, HMGCS1, SNW1, MEPCE, CARS1, RPS12, GRB2, HNRNPL, ENO1, MED11, NSL1, MAD2L2, ANAPC1,
RANGAP1, NUF2, DCTN3, LSM2, DNAJA3, CHEK1, CPSF2, MRPL34, EXOSC6, EIF2B3, CCT4, SRSF7, WDR33, PPP2CA, PSMC4, MOCS3, SF3B4, MARK2, TRIAP1, MPHOSPH10, TSR2, MCM7, PRELID3B, DDX21, HAUS5,
LRR1, CHMP2A, RHEB, BANF1, CDK6, MTREX, PSMB4, PAK1IP1, PRMT5, NUP133, SSU72, ANAPC10, DCTN5, SACM1L, POLR2M, PAFAH1B1, SNRPA1, POLR3K, EIF2S3, MED12, FARSA, RPF2, CCNA2, NLE1, H2BC4,
RACGAP1, RPS7, RPS9, TUT1, SNRNP200, AQR, NCBP1, RPN1, SPRTN, CLP1, PRPF8, SEH1L, RSL1D1, PSMD14, NVL, UFD1, URI1, PSMA7, RAD51D, RPS3, TAF6, PSMB2, HNRNPK, IMP4, PSMD3,
EIF3I, PPIL2, YRDC, ELAC2, MRPL47, PSMB7, RPAP1, ACTL6A, ETF1, SMC1A, POLR2E, U2AF2, ILF3, TRMT5, RFC5, TANGO6, GMPPB, ALDOA, OGT, RPL30, UXT, SART3, UBTF, ABCB7, PFDN6,
TXNL4B, SSRP1, ERCC3, GTF2A2, PELO, SYMPK, GOSR2, EXOSC4, TAF1C, WDR55, SEPSECS, PSMC3, ALYREF, RPL27A, NUP93, PWP2, MCM2, COPE, RTCB, PARS2, POLD2, CENPN, RBM14, UTP20, CCNK,
RPLP1, DPH3, LSM5, NDOR1, WDR7, BRD4, TOP1, RPL27, COPB1, SMC3, CDK9, EIF2B5, TICRR, IPO13, MRPS25, FZR1, SDAD1, PSMD2, NPLOC4, JAG1, NUP85, POLD3, UTP4, SMC6, RPL14,
TUBGCP6, USP39, NUP155, RNMT, EIF4A1, ARFRP1, URM1, DTYMK, HSCB, TIMM13, FNTB, HAUS1, SNAP23, NELFCD, EFL1, EIF6, MRPS18A, THG1L, RIOK2, CENPK, ZWINT, UBA1, NOB1, EIF3D, CINP,
SRBD1, COASY, VPS25, CDC123, ELP1, POLR1C, POLR3E, CPSF1, GAPDH, RPE, SKP1, DDX18, NHLRC2, LARS1, CCAR1, SNAPC3, NOC4L, TOMM22, ELP5, AP2S1, ADSL, ACTB, SLC7A6OS, MCM5, GRWD1,
AATF, EGFR, IPO11, NGDN, CTU1, SRSF1, LSM10, CRNKL1, NOL10, MED14, WDR12, SSBP1, TPRKB, SF3A3, SLC35B1, INCENP, GLRX5, SMG6, MED4, MRPL28, GNB1L, TELO2, ILF2, SF3B2, SOD2,
LIMS3, YARS1, PDPK1, PFDN2, ATP6V1E1, SUPT6H, HCFC1, RPS4X, METTL16, GTF2E1, CDT1, MMS19, PSMD6, ECD, RFC3, AFG2B, PKM, LYRM4, TUFM, CENPC, MRPS35, SDE2, TIMM10, POLR2I, MAT2A,
WDHD1, H2BC9, XRCC3, AARS2, GNL3, OSTC, RRP1, RPP14, FDXR, PSMD12, DDOST, NHP2, POLRMT, EIF3F, UFL1, DDX49, BRF2, POLR3C, ATP1A1, CCT7, CFAP410, ACTR1A, PRR13, BMS1, SF3A2,
DDX20, SNUPN, EIF5A, KIN, CCNC, DAP3, IGBP1, PPA1, SS18L2, VIRMA, RINT1, PNPT1, KPNB1, RRP9, METTL17, DHX8, EIF2B2, ISG20L2, TTI2, TEX10, RFC2, PRPF38B, PTCD3, FARSB, LIAS,
TTC4, RABGGTB, ADAR, RMI1, PPIL4, MED27, HTATSF1, LARP1, PSMA3, EXOSC2, CWC22, AAMP, DYNC1I2, ATR, PSMA4, SUPT16H, TNPO3, GTF2H3, SNRPB, GINS1, C19orf53, UPF2, PYROXD1, ELOF1, TRAPPC1,
MRPL38, TFAM, USP5, PCBP2, ELP2, UTP25, FBXO5, DDX51, SMC2, METAP1, DYNC1H1, MED31, GEMIN2, NSMCE1, RPL35, RPL5, FCGR1BP, PRC1, RBM25, XRCC2, NAPA, HINFP, EIF2S1, SUPT4H1, ISCU,
TACC3, MRPS12, EIF1, COPS4, TUBA1B, MRTO4, CHMP7, CDC20, PGP, COPS8, CDK11A, BNIP1, CHMP4B, RPA1, RPL4, CDC73, RPF1, PAM16, PRELID1, GEMIN5, CFAP298, RPL18A, BTAF1, ELP4, ZBTB35,
EIF1AD, UBE2G2, ARHGEF7, RPS15A, RMP24, RMP64, PSMD13, CCNL1, MED20, SNF8, ANAPC2, EXOSC8, CDC42, PGGT1B, EPRS1, NSA2, GTF3C1, CIAO1, CIAO3, RFC4, TBL3, NUP43, GTF2B, ELP3, MCM3AP,
SLU7, MRPS18B, PFN1, RPS21, SIN3A, MCPH1, BCCIP, MRPS21, PSMA5, KARS1, MTPAP, RPL19, CHAF1B, HJURP, ATP6V1C1, NOL11, TTC1, DOLK, SF3A1, GATB, NSMCE2, ANAPC11, HAUS7, CLNS1A, LUC7L3,
PPP1CB, SNRPB2, ALG1, UBIAD1, MRPS18C, DNAAF10, MCM6, RPS13, MRPL53, WDR1, NELFB, LSM11, PITRM1, MTOR, TIMM44, DOHH, GRPEL1, SON, ADAT3, FARS2, FNTA, ATP6V1G1, FEN1, INTS3, CAND1,
BCAS2, MRPL43, PIK3R4, LSM3, NUS1, INTS4, UBA5, WDR82, GAK, FBL, TFB1M, NOC2L, DAD1, CFAP20, TFIP11, STX4, PTPN11, YAE1, MTG2, XRN1, UFM1, POM121C, XPOT, KDM2A, KIF4A,
ARMC7, ZPR1, RPS5, YJU2, RTEL1, CARNMT1, PRKRA, PRPF40A, WDR5, PLRG1, STX18, ATP5F1A, TOPBP1, SMNDC1, VRK1, KCMF1, PLK4, RBBP5, PSMB1, NOL6, STN1, SPDL1, ERCC2, PPP1R12A, KRR1,
PSMD4, HAUS4, BCS1L, PMF1-BGLAP, SNRNP35, OGDH, DNAJC9, UTP15, PSMB6, MED28, CDC45, SKA2, TARS1, NUDC, MTHFD1, GARS1, CEBPZ, GEMIN6, NOP14, BRIX1, PKMYT1, TMA16, NOP9, EIF3E, SNAPC4,
SPC25, XRCC5, COPS6, RRM2, MRPL20, SRSF11, LETM1, TMED10, HAUS2, CCDC51, RBM22, RPL31, TIPARP, MRPL44, YKT6, HSD17B10, TSR1, GMPS, NUP205, WBP11, HNRNPM, NUP160, KCTD10, ACIN1, PYURF,
TUBGCP2, WDR70, NUP214, ELOC, GTF2IRD2B, MCRS1, PIK3C3, MRPS24, SLC3A2, PDRG1, PRPF3, SETD1A, SLC25A46, ZNF236, PTPA, RPL15, CSTF3, CFL1, GEMIN8, ARF4, MVK, WARS1, RPLP0, TIMM17A, EXOSC9,
RNF20, ZNF407, TINF2, NKAP, H2BC3, RPS24, RAD1, DR1, TXN, AFG3L2, SMG5, TP53RK, SNAPC2, H2AC17, TRPM7, ATP6AP2, DHX37, MRPS2, TFB2M, MED22, HNRNPU, ANKLE2, COPS2, TOMM20, RAE1,
TRMT61A, PIK3CA, DDX5, HARS1, CDK2, CCT2, RCL1, WBP1, TRUB2, GNL2, MED26, NELFE, MRPS11, GABPB1, SNRNP70, SYS1, NCAPH, WDR3, RARS1, NSMCE4A, HAUS6, DDX59, FAAP24, WDR36, NUCLEOLIN,
EIF3L, TAF1A, TEFM, DHX16, ARCN1, AIFM1, TRMT6, MYBBP1A, WDR25, POLR2L, FCF1, PISD, ORC4, PINX1, DGCR8, SAP30BP, CMPK1, CDC37, MCM4, FBXW11, LARS2, MRPL17, MATR3, PSMD1, NOLC1,
PMVK, CTNNBL1, MCM3, KANSL3, C19orf25, ZBTB12, URB1, UBE2L3, HMGCR, MRPS16, CSNK2B, TOMM40, FKBP9, STRAP, CENPT, POLR1H, ENY2, PPRC1, RPS14, EIF4E, GEMIN4, ATP6AP1, XRN2, SMC4, PREB,
TAF1B, CLASRP, CENPE, ALG11, RBBP6, UBE2D3, DPAGT1, EFR3A, ABCF1, MRPL52, SNAPC1, PSMG3, APIP, RPL7A, ELL, RRP7A, TRAPPC5, MRPL55, SHQ1, POP7, VHL, ZNHIT2, TKT, PMPCA, DDX28,
PPP1R10, SLC2A1, WDR24, RPIA, SYT15, MRPL41, VMA21, STT3A, TEAD3, PCYT1A, EWSR1, CEP44, THAP1, ANAPC5, MASTL, MAD2L1BP, DNMT1, BUB1B, RBM17, PSMA1, SPCS3, TSG101, KRTAP4-11, LAGE3, NELFA,
UTP18, TXNRD1, BUB1, MRPS34, MRPL46, HSPA8, CMTR1, SEL1L, PPP1R15B, NDUFAB1, USP8, SMG1, STX5, XPO1, OPA1, POC1A, SSB, CENPI, IARS2, NOTCH2NLA, INTS2, MRPL16, MRPS10, NAA20, GEMIN7,
LRPPRC, EXOSC7, RHOA, AMD1, VPS37A, THRAP3, THOC5, PDCD7, RTTN, VMP1, MRPL54, ORC3, MRPL4, PHF23, BCLAF1, PABPC1, THOC3, ORC1, FKBPL, MAU2, TMEM41B, DCTN2, AHCTF1, NAPG, SRP9,
RPL6, QRSL1, ISCA1, YARS2, PHAX, NSMCE3, GPN3, SBNO1, KIF20A, PTPMT1, RPL17, MRPL27, GTF2H2C, EIF3J, RMI2, PFDN5, NAA10, MMS22L, MRPS26, DPY30, EMC7, TIMM9, FGFR1OP2, RPS15, INO80,
NRBP1, NOPCHAP1, KANSL2, SCO2, HAUS3, CHMP6, USP36, PPP2R2A, AFG2A, CDC7, RPSA, THOC6, GPS1, DONSON, HDAC3, ACTR2, CHERP, GTF3C3, TRRAP, TAS2R46, USPL1, CUL3, H2BC8, POLE, RPAP2,
GTF3A, LIN52, ERAL1, PSTK, POMP, ZC3H3, ATP6V0B, SEPHS1, CTPS1, EXOSC5, CCDC59, TRAPPC11, ATXN10, MTBP, POLE2, CHAF1A, WEE1, HEATR3, CCT5, POLR1E, CLTC, NEDD8, POLR1A, RPS29, URB2,
UBA2, RARS2, METTL14, DDX41, NBAS, AK6, MRPL50, CCDC86, THOC1, RIOK1, ANLN, SYF2, PSMG2, NMD3, IFITM3, EP400, DSN1, DNM1L, GTF3C2, GCSH, NGRN, DDX39B, RNGTT, RPL26, LCE2A,
RPL32, NOL8, SNRNP27, HSPD1, RPL38, DHRSX, CRIPTO, RPL7, RPS6, TBCA, ALG1L1P, RPS27A, RPL34

Screen: Cell-essential genes in HSC-2
Authors screened for genes whose KO resulted in decreased fitness in this oral squamous carcinoma cell line
Cells: HSC-2 (Oral Squamous Cell Carcinoma Cell Line)
Setup: Timecourse, 18 Days
Phenotype: cell proliferation
